Atazanavir (sulfate)_NCI-H1792
Homo sapiens, Harmonizome dataset Tahoe Therapeutics Tahoe 100M Perturbation Atlas

Atazanavir (sulfate) perturbation in NCI-H1792 cell line (Tahoe Therapeutics)

Set type: drug perturbation
Association: gene-drug perturbation associations by differential expression of gene following drug perturbation
Measurement: gene expression by RNA-seq

Increased expression (100):
IGFBP3, AKAP12, FAM20C, LOX, EIF1, USP34, DSCAM, GOLGA4, CXCL8, DOCK5, EFNA5, SOD2, ITPR1, FN1, AGAP1, SMAD3, HNRNPA1, TRIO, CAMK1D, PITPNC1, SIPA1L1, STC1, FAM107B, HERC4, YEATS2,
RBMS3, AKAP9, HIVEP2, CD55, TTC3, LRRFIP1, EXT1, CLTC, JARID2, MYH9, HIF1A, CALU, MCL1, OS9, SUN1, ANKRD17, MINDY2, GOLGA3, EGFR, ZEB2, PRELID2, RERE, PYGL, KDM3A, TFPI2,
EEF1A1, SEC31A, RBM39, NAV2, CTNND1, ZC3H12C, EIF3B, ARHGAP5, SRGAP1, LMAN1, CEP250, P4HA2, ZCCHC7, TMTC2, SAMD4A, ATP2B4, ASCC3, ZBTB20, RAB1A, SKAP2, LOXL2, ANKRD36, CANX, ADM, SDK1,
GOLT1B, LAMB3, RABGEF1, UBC, PPP1R15A, COG5, ESYT2, FNBP1, IQGAP1, NPC1, IGF1R, OXR1, FAM114A1, BACE2, SIK3, PALM2AKAP2, MARS1, DAAM1, HDLBP, PPFIBP1, OFD1, RAP1B, KMT2C, DENND4A, GOLGA2

Decreased expression (100):
FTH1, HSPA5, PCBP2, PDIA3, PHLDA1, FTL, UBA6, EDIL3, MAP1B, POTEF, PARP8, EGR1, MARCKS, HSP90B1, HMGA1, TXNRD1, UBR5, CDH2, USP3, ERO1A, ELL2, GPC6, GNGT1, ZFP36L1, PDK3,
CDCP1, PLIN2, DDIT3, RBPJ, TANC2, ASPH, FHIP1A, NDRG1, YBX1, ADAM9, HSP90AA1, PHIP, UGCG, PTBP2, P4HB, NFKB1, CD44, FOSB, CDK17, PDE4D, RPL35A, TBC1D5, PNPT1, STAT1, NRG1,
PDIA4, BCAT1, QKI, SYT1, TMEM123, IFI44, USP14, NFKBIZ, SOS1, YWHAZ, TAX1BP1, BZW2, DDX60, NPEPPS, DCBLD2, BSG, KLHL24, FAM13A, CHD1L, MGST1, ARID2, GCLC, PFN1, PTPRK, CLEC1B,
HSP90AB1, ZMYM2, UGDH, NFE2L2, TXNIP, TNFRSF10B, KPNA4, LRMDA, FBXO11, STAU1, EPS8, RNASEH2A, FOSL1, IFI44L, GTF2B, CCNL1, SLC7A11, RTN4, IFI6, NUP58, TSC22D2, ECPAS, PKIA, TBL1XR1, GPHN
